Gene list: LJP009 A375 24H-dasatinib-3.33
Species: Homo sapiens
Database: Enrichr library LINCS L1000 Chem Pert
Set type: genes differentially expressed after treatment with a drug or compound
Resource: https://clue.io/

Up-regulated or higher (104):
FAM162A, PCOLCE, SEMA5A, ORAI3, TRIM2, BBLN, GAS7, CEMIP2, STK38L, MACF1, LGALS3BP, ROBO1, SELENOP, FADS1, DDX17, NIPSNAP1, RIPOR2, ALDOA, PON2, VCAN, PRAF2, SULT1A1, C1RL, ETFB, SSPN,
DCN, PTGS1, CHMP1B, CYFIP2, SULF1, ERBB3, ADD3, BEX3, NBR1, CD200, GSN, TMT1A, COL11A1, YPEL5, PLCB4, BEX4, GSTT1, DNAJB2, ANGPT1, SIK1, NDUFS2, SEMA3B, THBS2, WDR45, NSG1,
PBXIP1, SCCPDH, PKP2, GPM6B, HLA-DQA1, TENT5A, RETREG1, MINDY1, CYP4B1, PLEKHB1, KDM5D, TCTN1, SELENBP1, PSMB8, SPTSSA, SYBU, CSRP1, STAT3, RGS16, ASS1, HLA-DMA, MXI1, RNF144A, WIPI1, MYLK,
TIMP3, ZCCHC24, SCPEP1, DYNLT3, ALDH3A2, WFDC2, RPS4Y1, FXYD3, TPP1, NR4A2, WFDC1, CTSA, CD55, EAPP, RARRES2, IDH1, CADM1, MVP, ITPRID2, ID4, CFI, LIMCH1, SLC30A1, FIS1, TAF10,
AGT, SLC67A1, SHC1, LIMK2

Down-regulated or lower (92):
AK4, ALDH1A3, ANPEP, AQP3, ARHGDIB, BIRC5, CCNA2, CCNB2, CCND1, CCND2, CCNF, CD24, CDC20, CDC25A, CDC42, CEP55, CLDN3, CLPX, COL6A2, CUTC, CYTL1, DBF4, DDX39A, DLGAP5, EBP,
EFHD2, EPHA3, EZH2, FABP5, FANCI, FGFR1, FHL1, FOSL1, FSCN1, FSTL1, GCLM, GINS2, GRB14, H2AC8, H2BC8, H4C3, HBEGF, HMGB2, HOPX, HOXA5, HPRT1, HSPA8, HSPH1, KCTD12, KIF20A,
KPNA2, LHX2, LMNB1, LMO4, LTF, MSMB, MTHFD2, MYBPC1, NAV3, NETO2, NPY, PAICS, PBK, PCLAF, PDLIM3, PHLDA1, PI3, PLK1, PNP, POLE2, PRC1, PRKCH, PSD3, RACGAP1, RCC1,
RFNG, S100A2, SEC14L1, SLC16A3, SMC4, SNRPB, SPARCL1, STMN1, TACSTD2, TCERG1, TFPI2, TOP2A, TYMS, VBP1, YKT6, ZMYM2, ZNF22
